BRD-A86109770_-666_A375_6.0_h_10.0_um
Homo sapiens, Harmonizome dataset LINCS L1000 CMAP Signatures of Differentially Expressed Genes for Small Molecules

Set type: small molecule perturbation
Association: gene-small molecule associations by differential expression of gene following small molecule perturbation
Measurement: gene expression by L1000 assay

Increased expression (22):
- DNAJB1 (DnaJ heat shock protein family (Hsp40) member B1)
- GCLM (glutamate-cysteine ligase modifier subunit)
- THBD (thrombomodulin)
- AKR1C3 (aldo-keto reductase family 1 member C3)
- VCAM1 (vascular cell adhesion molecule 1)
- SHB (SH2 domain containing adaptor protein B)
- MAFB (MAF bZIP transcription factor B)
- TXNRD1 (thioredoxin reductase 1)
- ME1 (malic enzyme 1)
- G6PD (glucose-6-phosphate dehydrogenase)
- HSPH1 (heat shock protein family H (Hsp110) member 1)
- CA2 (carbonic anhydrase 2)
- HSPA6 (heat shock protein family A (Hsp70) member 6)
- RPS4Y1 (ribosomal protein S4 Y-linked 1)
- 1060P11.3
- CLIC4 (CLIC family member 4)
- AKR1C1 (aldo-keto reductase family 1 member C1)
- TMEM176B (transmembrane protein 176B)
- SQSTM1 (sequestosome 1)
- AKR1C2 (aldo-keto reductase family 1 member C2)
- AKR1B10 (aldo-keto reductase family 1 member B10)
- HMOX1 (heme oxygenase 1)

Decreased expression (7):
GNG11 IFITM1 IRS2 MYOF NTS SPINK1 TIPARP
